Organism: Homo sapiens
Source: Harmonizome dataset NIBR DRUG-seq U2OS MoA Box Gene Expression Profiles
Set type: drug perturbation
Association: gene-drug perturbation associations by differential expression of gene following drug perturbation
Measurement: gene expression by RNA-seq

Increased expression (10):
- RPL35 (ribosomal protein L35)
- RPL37 (ribosomal protein L37)
- C19orf33 (chromosome 19 open reading frame 33)
- UQCR10 (ubiquinol-cytochrome c reductase, complex III subunit X)
- ELOB (elongin B)
- AK5 (adenylate kinase 5)
- RPLP2 (ribosomal protein lateral stalk subunit P2)
- RPS21 (ribosomal protein S21)
- RPL36 (ribosomal protein L36)
- MYL2 (myosin light chain 2)

Decreased expression (2):
- B3GALT6 (beta-1,3-galactosyltransferase 6)
- KIF20B (kinesin family member 20B)

Gene set: AE-32-UP21_1uM
Dose=1uM, Cinaciguat, Soluble Guanylyl Cyclase (sGC) Activators;Soluble guanylate cyclase activator targeting GUCY1A2, GUCY1A1, GUCY1B1 (Novartis, 9808022)
Link: https://pubchem.ncbi.nlm.nih.gov/compound/9808022
